Organism: Homo sapiens
Source: Enrichr library LINCS L1000 Chem Pert
Set type: genes differentially expressed after treatment with a drug or compound
Resource: https://clue.io/

Up-regulated or higher (30):
ADCK2 AKT3 ALDOC APAF1 AVEN BAZ2A BORA C1QL1 CAPN10 CAPRIN1 CASP10 CDV3 CNMD DKK3 DTX2 ENDOU GRK6 IDH2 IDH3G IFT74 IFT81 IL27RA INHBE ITFG1 KCNJ12
NPM1 NPM3 RBPJ STK4 TMEM258

Down-regulated or lower (56):
ATXN7L1 NQO2 FBXL6 GNRHR GNAI3 CD33 KLC2 AGL SOX11 ELOVL6 C14orf93 NPRL3 ADAP1 CA4 ABHD2 DSCR4 BAZ2A ELAVL4 OR2W1 LHX1 RETREG2 NPBWR2 KSR1 FAM234B PPP1R14B
RPA1 CSTF1 ST3GAL6 B4GALT1 CREBL2 PRB1 CLN5 CLCNKB OTOF CCL18 QTGAL CMPK1 CHERP ADRA1A GLP2R ICAM3 PLCB3 IL16 C5 AK2 FLJ11292 HNF4A EPS8 KRT34 PMP22
HLA-C LOX HDAC6 MACF1 CCKBR NPEPL1

Set: CPC007 HT29 24H-ag14361-10.0
